# CPC013 HEPG2 6H-np-001821-10.0

Organism: Homo sapiens
Source: Enrichr library LINCS L1000 Chem Pert
Set type: genes differentially expressed after treatment with a drug or compound
Resource: https://clue.io/

Up-regulated or higher (116):
AAK1 AASS ACSL5 ACTN1 AKR1B1 ALDOB AMZ2 ANKRD12 APOE AQP1 ARL4C ARMH3 ARPC2 ASRGL1 ATP2B3 ATP2C1 AZGP1P1 BCLAF1 BFSP2 BNC2 C11orf71 CACFD1 CACNA1B CACNG5 CAPZA2
CARMIL1 CASKIN2 CBLB CBX8 CCHCR1 CCR3 CD81 CD84 CDC40 CDHR1 CEACAM1 CEP97 CHD5 CHMP1B CLN3 CNPY2 COL1A1 COQ8A CRBN CREB3L1 CYLD DCLK1 DERA DICER1 DNAI2
DNASE1L1 DNTTIP2 DTNB EDAR EDEM3 EIF4B EP300 ERAP1 ERG ERGIC3 ERLIN1 FBXO9 FGFR4 GAS2 GMPPA GPR22 HDC HEBP1 HEG1 HEMK1 HERC6 HEY1 HLF HLTF HNF4G
HNRNPAB HNRNPH2 HSP90B1 HSPH1 IFNA2 IGHM JPT2 KBTBD2 KCNMA1 KDM3A KIF5C KLHL21 LAP3 LOXL1 MATR3 MPIG6B NAXD NREP OGT OR10H2 PHGDH PSMD9 PTK2B PTMA REEP5
RHOV RITA1 SH3BP5 SLC35F6 STX1A SYNGR3 SZRD1 TBC1D1 TOMM70 TRAPPC11 TRPV6 VWA7 XPNPEP1 XPNPEP2 ZNF329 ZNF586

Down-regulated or lower (104):
AASDHPPT, ACRV1, ACTB, ADAMTS7, ADAR, ADK, AGPAT4, AHCYL2, ANK2, AOAH, ARIH2, ASCL1, ATOSB, ATP2A3, ATP6V0E1, BABAM2, BBIP1, BMAL1, BTF3P11, CALU, CALY, CAND1, CD3E, CDC14B, CDK10,
CERS2, CFLAR, CHL1, CHRNG, CIAO1, CLCNKB, COPE, COPS7B, COPZ1, CPSF7, CTSE, CTTN, DCAF6, DCAF8, DLEC1, DOCK9, DPF2, DPT, DSN1, DTX2, DYNC1LI2, EBP, ECEL1, ENPP1, EPB41L1,
ERG28, ETF1, FAM53B, FBRS, FERMT2, FGA, FXYD6, GABBR2, GFAP, GPAA1, H2BC8, HGF, HHLA1, HLA-DMA, HTR3A, ICAM3, IL1R1, IL22RA1, IL6ST, IPO7, IPO9, ISL1, ITGB3, ITPR1, JMJD7,
KCNJ16, KIAA0509, KIR3DX1, LHCGR, LINC01565, LRRC15, MAP2K2, MEIS3P1, MTMR7, NBR1, NCR3, NPM1, NR2F6, NR4A3, NRSN2, NRTN, OTUB1, PMP22, PNLIPRP2, PPIB, PPP1CA, SGF29, SHTN1, SKIC2, SPAG7,
ST3GAL6, STAT5B, TMEM8B, ZNF821
